Organism: Homo sapiens
Source: Harmonizome dataset LINCS L1000 CMAP Signatures of Differentially Expressed Genes for Small Molecules
Set type: small molecule perturbation
Association: gene-small molecule associations by differential expression of gene following small molecule perturbation
Measurement: gene expression by L1000 assay

Increased expression (49):
1060P11.3, APOD, BSG, CEACAM5, CHI3L1, CILP, COL4A5, COXFA4L2, CXCL10, CXCL13, CXCL9, DST, EMX2, ENPP2, FABP4, FGL2, GASK1B, GBP1, HSPH1, IDO1, IKZF1, ISOC1, ITM2A, KRT14, KRT17,
KRT5, KRT6A, KRT6B, MAP7, NDRG1, PI3, PRKAR2B, PRKCD, PTHLH, RHOH, S100A7, S100A8, S100A9, SELENBP1, SLC12A2, SOX9, SPARCL1, SPOCK1, TFF1, TRD, TRDV3, TWF1, TXNIP, YTHDF1

Decreased expression (40):
MX1, MET, CEP55, TKTL1, MGLL, PBX3, NMT1, MACF1, TFPI2, COL11A1, TARBP1, GALE, RXYLT1, ISG15, GLS, SLC35E3, NUP62, BRCA1, ANXA6, UCHL1, FPGS, FAM216A, SLC2A10, CES1, UBE3C,
SENP6, CBS, DEFB1, NFKBIA, DHRS2, KRCC1, MX2, ANKRD10, IFI44L, CTSZ, KRT19, GATM, SFTPA2, ALOX5, PLS3

Gene set: BRD-K05434375_-666_HEPG2_6.0_h_10.0_um
